Organism: Homo sapiens
Source: Harmonizome dataset LINCS L1000 CMAP Signatures of Differentially Expressed Genes for Small Molecules
Set type: small molecule perturbation
Association: gene-small molecule associations by differential expression of gene following small molecule perturbation
Measurement: gene expression by L1000 assay

Increased expression (126):
- 1060P11.3
- ADIRF (adipogenesis regulatory factor)
- AKAP12 (A-kinase anchoring protein 12)
- ALDOB (aldolase, fructose-bisphosphate B)
- ANPEP (alanyl aminopeptidase, membrane)
- AREG (amphiregulin)
- ARHGEF2 (Rho/Rac guanine nucleotide exchange factor 2)
- ASNS (asparagine synthetase (glutamine-hydrolyzing))
- ATF3 (activating transcription factor 3)
- ATF4 (activating transcription factor 4)
- AZGP1 (alpha-2-glycoprotein 1, zinc-binding)
- BMP2 (bone morphogenetic protein 2)
- C5 (complement C5)
- CCL20 (C-C motif chemokine ligand 20)
- CD55 (CD55 molecule (Cromer blood group))
- CD9 (CD9 molecule)
- CDC42BPA (CDC42 binding protein kinase alpha)
- CDKN1A (cyclin dependent kinase inhibitor 1A)
- CFD (complement factor D)
- CHIC2 (cysteine rich hydrophobic domain 2)
- CHST15 (carbohydrate sulfotransferase 15)
- CLC (Charcot-Leyden crystal galectin)
- COL6A2 (collagen type VI alpha 2 chain)
- COL9A3 (collagen type IX alpha 3 chain)
- CREB3L2 (cAMP responsive element binding protein 3 like 2)
- CRISPLD2 (cysteine rich secretory protein LCCL domain containing 2)
- CXCL1 (C-X-C motif chemokine ligand 1)
- CXCL2 (C-X-C motif chemokine ligand 2)
- CXCL3 (C-X-C motif chemokine ligand 3)
- CXCL8 (C-X-C motif chemokine ligand 8)
- DDIT3 (DNA damage inducible transcript 3)
- DDIT4 (DNA damage inducible transcript 4)
- DDX10 (DEAD-box helicase 10)
- DNAJB1 (DnaJ heat shock protein family (Hsp40) member B1)
- DNAJB9 (DnaJ heat shock protein family (Hsp40) member B9)
- DUSP6 (dual specificity phosphatase 6)
- EDNRA (endothelin receptor type A)
- EGFR (epidermal growth factor receptor)
- EIF5A (eukaryotic translation initiation factor 5A)
- ENPP1 (ectonucleotide pyrophosphatase/phosphodiesterase 1)
- EPAS1 (endothelial PAS domain protein 1)
- F2RL1 (F2R like trypsin receptor 1)
- FHL2 (four and a half LIM domains 2)
- FKBP14 (FKBP prolyl isomerase 14)
- FLNB (filamin B)
- FOSL1 (FOS like 1, AP-1 transcription factor subunit)
- FST (follistatin)
- G0S2 (G0/G1 switch 2)
- GADD45A (growth arrest and DNA damage inducible alpha)
- GEM (GTP binding protein overexpressed in skeletal muscle)
- GFPT1 (glutamine--fructose-6-phosphate transaminase 1)
- GK (glycerol kinase)
- GPM6B (glycoprotein M6B)
- GSN (gelsolin)
- H1-0 (H1.0 linker histone)
- HK2 (hexokinase 2)
- HMOX1 (heme oxygenase 1)
- HOMER2 (homer scaffold protein 2)
- HSPA6 (heat shock protein family A (Hsp70) member 6)
- ICAM1 (intercellular adhesion molecule 1)
- IFI27 (interferon alpha inducible protein 27)
- IKZF1 (IKAROS family zinc finger 1)
- INHBA (inhibin subunit beta A)
- ISG20 (interferon stimulated exonuclease gene 20)
- JAM3 (junctional adhesion molecule 3)
- JUN (Jun proto-oncogene, AP-1 transcription factor subunit)
- KCTD5 (potassium channel tetramerization domain containing 5)
- KLF2 (KLF transcription factor 2)
- KLF4 (KLF transcription factor 4)
- KLHL21 (kelch like family member 21)
- LIF (LIF interleukin 6 family cytokine)
- MAFF (MAF bZIP transcription factor F)
- MAP4K4 (mitogen-activated protein kinase kinase kinase kinase 4)
- MEF2C (myocyte enhancer factor 2C)
- MICAL1 (microtubule associated monooxygenase, calponin and LIM domain containing 1)
- MICALL1 (MICAL like 1)
- MT1F (metallothionein 1F)
- MT1G (metallothionein 1G)
- MT1H (metallothionein 1H)
- MT1M (metallothionein 1M)
- MT1X (metallothionein 1X)
- NBPF10 (NBPF member 10)
- NEFL (neurofilament light chain)
- NT5E (5'-nucleotidase ecto)
- NUPR1 (nuclear protein 1, transcriptional regulator)
- ORM1 (orosomucoid 1)
- PCK1 (phosphoenolpyruvate carboxykinase 1)
- PCK2 (phosphoenolpyruvate carboxykinase 2, mitochondrial)
- PDLIM4 (PDZ and LIM domain 4)
- PEG3 (paternally expressed 3)
- PHGDH (phosphoglycerate dehydrogenase)
- PHLDA1 (pleckstrin homology like domain family A member 1)
- PHLDA2 (pleckstrin homology like domain family A member 2)
- PLAU (plasminogen activator, urokinase)
- PLPP3 (phospholipid phosphatase 3)
- PMAIP1 (phorbol-12-myristate-13-acetate-induced protein 1)
- PPP1R15A (protein phosphatase 1 regulatory subunit 15A)
- PRSS3 (serine protease 3)
- PRSS8 (serine protease 8)
- PTGS2 (prostaglandin-endoperoxide synthase 2)
- RAB2A (RAB2A, member RAS oncogene family)
- RGS2 (regulator of G protein signaling 2)
- RPS5 (ribosomal protein S5)
- RRAD (RRAD, Ras related glycolysis inhibitor and calcium channel regulator)
- S100P (S100 calcium binding protein P)
- SARS1 (seryl-tRNA synthetase 1)
- SAT1 (spermidine/spermine N1-acetyltransferase 1)
- SDC4 (syndecan 4)
- SELE (selectin E)
- SERPINA1 (serpin family A member 1)
- SERPINB2 (serpin family B member 2)
- SERPINF1 (serpin family F member 1)
- SLCO4A1 (solute carrier organic anion transporter family member 4A1)
- SNAI2 (snail family transcriptional repressor 2)
- SOD2 (superoxide dismutase 2)
- SOX9 (SRY-box transcription factor 9)
- SPHK1 (sphingosine kinase 1)
- SRPX (sushi repeat containing protein X-linked)
- TJP2 (tight junction protein 2)
- TMSB15A (thymosin beta 15A)
- TNFAIP3 (TNF alpha induced protein 3)
- TNIP1 (TNFAIP3 interacting protein 1)
- TSC22D3 (TSC22 domain family member 3)
- UPP1 (uridine phosphorylase 1)
- VNN1 (vanin 1)
- ZNF91 (zinc finger protein 91)

Decreased expression (69):
- DEFB1 (defensin beta 1)
- RRM2 (ribonucleotide reductase regulatory subunit M2)
- PON2 (paraoxonase 2)
- TRAPPC3 (trafficking protein particle complex subunit 3)
- NR2F6 (nuclear receptor subfamily 2 group F member 6)
- CCNB2 (cyclin B2)
- KPNA2 (karyopherin subunit alpha 2)
- UPK1B (uroplakin 1B)
- TOP2A (DNA topoisomerase II alpha)
- B3GNT1
- PIK3C2B (phosphatidylinositol-4-phosphate 3-kinase catalytic subunit type 2 beta)
- PUDP (pseudouridine 5'-phosphatase)
- TXNDC9 (thioredoxin domain containing 9)
- TSEN2 (tRNA splicing endonuclease subunit 2)
- PIP (prolactin induced protein)
- IPO13 (importin 13)
- KCNS3 (potassium voltage-gated channel modifier subfamily S member 3)
- EFR3A (EFR3 homolog A)
- RRM1 (ribonucleotide reductase catalytic subunit M1)
- NMU (neuromedin U)
- GINS2 (GINS complex subunit 2)
- RAD51C (RAD51 paralog C)
- CCDC47 (coiled-coil domain containing 47)
- WNT5A (Wnt family member 5A)
- PCTP (phosphatidylcholine transfer protein)
- ASCL1 (achaete-scute family bHLH transcription factor 1)
- PARP2 (poly(ADP-ribose) polymerase 2)
- KIAA0232 (KIAA0232)
- KIF11 (kinesin family member 11)
- TBC1D4 (TBC1 domain family member 4)
- DLGAP5 (DLG associated protein 5)
- CDC25A (cell division cycle 25A)
- RAD23B (RAD23 nucleotide excision repair protein B)
- DAB2 (DAB adaptor protein 2)
- NCAPG2 (non-SMC condensin II complex subunit G2)
- PRSS23 (serine protease 23)
- G3BP2 (G3BP stress granule assembly factor 2)
- VCAN (versican)
- CFI (complement factor I)
- LBH (LBH regulator of Wnt signaling pathway)
- PLK1 (polo like kinase 1)
- CCNA2 (cyclin A2)
- SCARB1 (scavenger receptor class B member 1)
- UNG (uracil DNA glycosylase)
- PXMP2 (peroxisomal membrane protein 2)
- CDK1 (cyclin dependent kinase 1)
- HMMR (hyaluronan mediated motility receptor)
- AURKA (aurora kinase A)
- SLC1A1 (solute carrier family 1 member 1)
- CYP1B1 (cytochrome P450 family 1 subfamily B member 1)
- IDI1 (isopentenyl-diphosphate delta isomerase 1)
- POLE2 (DNA polymerase epsilon 2, accessory subunit)
- CCNF (cyclin F)
- ADM (adrenomedullin)
- UCHL1 (ubiquitin C-terminal hydrolase L1)
- NQO1 (NAD(P)H quinone dehydrogenase 1)
- PBK (PDZ binding kinase)
- KIF20A (kinesin family member 20A)
- MYH10 (myosin heavy chain 10)
- OXTR (oxytocin receptor)
- UBE3C (ubiquitin protein ligase E3C)
- LMNB1 (lamin B1)
- SEPHS1 (selenophosphate synthetase 1)
- CEP55 (centrosomal protein 55)
- CAV2 (caveolin 2)
- XPO7 (exportin 7)
- ALDH3A1 (aldehyde dehydrogenase 3 family member A1)
- SLC16A3 (solute carrier family 16 member 3)
- AKR1C3 (aldo-keto reductase family 1 member C3)

Set: BRD-K25737009_-666_NCIH2073_6.0_h_40.0_um
